Gene list: CPC013 MCF7 24H-BRD-K18163752-10.0
Species: Homo sapiens
Database: Enrichr library LINCS L1000 Chem Pert
Set type: genes differentially expressed after treatment with a drug or compound
Resource: https://clue.io/

Up-regulated or higher (129):
AASS, ABCA6, ABHD2, ADAMTS7, ADCY2, ADCYAP1, ADH5, AGO2, AKIRIN2-AS1, AKR1A1, AKR7A2, ALDOB, AMACR, AMT, AMZ2, ANKRD12, ANKRD17, ANP32A, APBB2, APEH, APOOL, ARHGEF3, ARID5A, ARPC2, ASB4,
ASMTL, ASRGL1, ATP11B, ATP2C1, ATXN10, BATF, BHLHE40, BHMT, BNC2, BRD3OS, C11ORF48, C2CD5, C5, CACNG4, CACNG5, CAPZA2, CASKIN2, CAV2, CBLL1, CCDC144A, CCL25, CCR3, CCR9, CD81, CDC14A,
CDC42EP4, CDH15, CDHR1, CENPI, CEP104, CEP76, CFH, CLN3, COL4A3, COL8A2, CPD, CREB1, CRTC3, CTRB2, CYB5A, DCAF10, DCUN1D4, DDX18, DICER1, DNAI2, DNAJC6, DSG2, DTL, EGF, EIF2B3,
EP300, EPN2, ERGIC3, ERLIN1, ESR1, FAH, FAIM, FBXL12, FOXC2, GAPDH, GAPVD1, H2BC21, HEBP1, HLF, HLTF, HNF4G, HSD17B11, HSP90B1, HSPH1, IDH2, IGHM, INVS, IRS4, KLHL21, LAP3,
LMO4, MAIP1, MAP3K7, MAU2, MBNL1, NR0B2, OLFML2B, OTOF, PCLAF, PKP3, PLCE1, PLS1, PMM2, PNP, PRKAG2, PRY, PTGDR, PTK2B, REG1CP, RNF34, SMC1A, SNCA, STXBP2, SYNGR3, TBC1D1,
TRIM13, UBQLN2, URI1, USP14

Down-regulated or lower (128):
PRAMEF12, AGXT, SATB1, FLJ11292, CYP2C9, CTNNA1, CCDC33, CNOT4, CSTF1, MRPS16, EID1, CES3, ANKRD27, CACNG1, H2BC5, GPATCH3, DUSP4, CDC16, LRRC41, EED, BCAR3, CD24, CD320, ACTB, DHDDS,
ATP9A, ASMT, CASP2, CACNG2, COPS7B, FLAD1, ARHGDIB, RAB11B, CCT5, POP4, PRAMEF11, MYL9, DEGS1, ANKLE2, DBR1, APBB2, TGFBR2, CAPRIN1, DLX4, CCDC40, MTCL1, BABAM2, IL1R1, CXCL2, ADAM3A,
SACK1E, CD47, CENPA, LSR, ADRB2, DCPS, TIMM17B, GFI1B, ANKHD1, DUSP3, LINC01565, IKBKE, TRAPPC6A, FXYD3, GPX7, EGFR, GNAS, ARL1, DYNLL1, CD7, CPNE3, PAFAH1B3, DAXX, INO80B, BBS7,
ATP8B4, GUCY1A2, NIBAN1, ALDH6A1, CMPK1, ARHGAP26, C2CD2, ASB8, RETREG1, CDH18, ADCY1, ENOPH1, STAT5B, APPBP2, GRK3, KCNK15, COPB2, GPR161, NRCAM, CAPNS1, ADAM5, LHCGR, ATP5MJ, CDHR5, ATP6V1D,
IMPG1, BCL6, DCAKD, FOLH1, FBN2, PIN1, KIFBP, GAS7, ATP8B2, PEX11A, CRYBB1, BTN3A1, OXCT1, AMD1, AMH, LBR, HYOU1, IRF5, GML, YRDC, CAPN3, TRAM2, CLSTN1, P2RY2, COL5A1,
ASB1, NR4A3, TMCO1
